Organism: Homo sapiens
Source: Harmonizome dataset Tahoe Therapeutics Tahoe 100M Perturbation Atlas
Set type: drug perturbation
Association: gene-drug perturbation associations by differential expression of gene following drug perturbation
Measurement: gene expression by RNA-seq

Increased expression (100):
AKAP12, PLCB1, MT2A, ITGA2, SERPINA1, DCBLD2, TIMP1, SVIL, EHBP1, GAPDH, RPS12, FOXP1, ASPH, DSPP, BCL2L1, TPT1, PDLIM5, ATXN1, SLC2A3, FAM107B, RPL37A, RPL9, STAT1, HMGA1, RAD51B,
BNIP3, IMMP2L, PAWR, PITPNC1, AGAP1, ZBTB20, B2M, GRB10, BCAR3, FERMT2, ARHGAP9, GBE1, MYO1E, VCL, RPS8, FRMD5, SPATS2L, RACK1, KYNU, ITGAV, CRIM1, IFI6, RPS24, ZBTB38, RASA2,
RPS3, ENO1, EXT1, GPC6, DST, DHRS2, CSGALNACT2, CUL3, DSTN, INTS6, ITGB5, NFAT5, RNASET2, SAMD4A, EIF2AK2, SPRED2, VMP1, RPL23, S100P, TXNIP, TMSB10, MBD5, PALLD, RIGI, RAB3B,
ERN1, ZEB1, FERMT1, EGLN3, RPS7, PRRC2C, SMURF2, TNFAIP8, MACF1, BTG1, IGFBP1, RPL21, TPM1, KPNA4, BRD2, PLIN2, RPS10, LRRFIP1, BAZ2B, MCL1, RPL26, ACSL5, ANXA5, RPS2, ZSWIM5

Decreased expression (100):
- IGF2 (insulin like growth factor 2)
- SERPINE1 (serpin family E member 1)
- APOB (apolipoprotein B)
- FBF1 (Fas binding factor 1)
- C3 (complement C3)
- FNDC3B (fibronectin type III domain containing 3B)
- HSP90B1 (heat shock protein 90 beta family member 1)
- ACSL4 (acyl-CoA synthetase long chain family member 4)
- SPTBN1 (spectrin beta, non-erythrocytic 1)
- EML4 (EMAP like 4)
- FN1 (fibronectin 1)
- PEG3 (paternally expressed 3)
- ELL2 (elongation factor for RNA polymerase II 2)
- SCD (stearoyl-CoA desaturase)
- HSPD1 (heat shock protein family D (Hsp60) member 1)
- LRMDA (leucine rich melanocyte differentiation associated)
- TF (transferrin)
- TMEM123 (transmembrane protein 123)
- HSP90AA1 (heat shock protein 90 alpha family class A member 1)
- SOD2 (superoxide dismutase 2)
- RPS6 (ribosomal protein S6)
- RBM39 (RNA binding motif protein 39)
- PLOD2 (procollagen-lysine,2-oxoglutarate 5-dioxygenase 2)
- A2M (alpha-2-macroglobulin)
- ROBO1 (roundabout guidance receptor 1)
- RERE (arginine-glutamic acid dipeptide repeats)
- VPS54 (VPS54 subunit of GARP complex)
- KDM3A (lysine demethylase 3A)
- HSPA5 (heat shock protein family A (Hsp70) member 5)
- INSIG2 (insulin induced gene 2)
- GPC3 (glypican 3)
- TFPI (tissue factor pathway inhibitor)
- CP (ceruloplasmin)
- WDR45B (WD repeat domain 45B)
- APLP2 (amyloid beta precursor like protein 2)
- TRIM26 (tripartite motif containing 26)
- TXNRD1 (thioredoxin reductase 1)
- RBPJ (recombination signal binding protein for immunoglobulin kappa J region)
- HSP90AB1 (heat shock protein 90 alpha family class B member 1)
- CANX (calnexin)
- LYZ (lysozyme)
- AHSG (alpha 2-HS glycoprotein)
- RAB1A (RAB1A, member RAS oncogene family)
- APOA2 (apolipoprotein A2)
- CFB (complement factor B)
- ITIH2 (inter-alpha-trypsin inhibitor heavy chain 2)
- SDC4 (syndecan 4)
- NPR2 (natriuretic peptide receptor 2)
- MTUS1 (microtubule associated scaffold protein 1)
- CPE (carboxypeptidase E)
- EPS8 (EGFR pathway substrate 8, signaling adaptor)
- EIF3A (eukaryotic translation initiation factor 3 subunit A)
- GNAS (GNAS complex locus)
- TNFAIP3 (TNF alpha induced protein 3)
- MYH9 (myosin heavy chain 9)
- CHD6 (chromodomain helicase DNA binding protein 6)
- PTPRM (protein tyrosine phosphatase receptor type M)
- RNF213 (ring finger protein 213)
- MSI2 (musashi RNA binding protein 2)
- SESTD1 (SEC14 and spectrin domain containing 1)
- PABPC1 (poly(A) binding protein cytoplasmic 1)
- SELENOP (selenoprotein P)
- PEG10 (paternally expressed 10)
- APOE (apolipoprotein E)
- TBL1XR1 (TBL1X/Y related 1)
- MATR3 (matrin 3)
- EEF2 (eukaryotic translation elongation factor 2)
- KDM7A (lysine demethylase 7A)
- PCBP2 (poly(rC) binding protein 2)
- NPEPPS (aminopeptidase puromycin sensitive)
- ARHGEF12 (Rho guanine nucleotide exchange factor 12)
- RPL34 (ribosomal protein L34)
- SMCHD1 (structural maintenance of chromosomes flexible hinge domain containing 1)
- BHLHE40 (basic helix-loop-helix family member e40)
- FTH1 (ferritin heavy chain 1)
- PDIA3 (protein disulfide isomerase family A member 3)
- NEDD9 (neural precursor cell expressed, developmentally down-regulated 9)
- HELZ (helicase with zinc finger)
- PDPK1 (3-phosphoinositide dependent protein kinase 1)
- PTK2 (protein tyrosine kinase 2)
- HOOK2 (hook microtubule tethering protein 2)
- YWHAZ (tyrosine 3-monooxygenase/tryptophan 5-monooxygenase activation protein zeta)
- MDM2 (MDM2 proto-oncogene)
- EIF4G2 (eukaryotic translation initiation factor 4 gamma 2)
- ZNF292 (zinc finger protein 292)
- CAMTA1 (calmodulin binding transcription activator 1)
- ATP1A4 (ATPase Na+/K+ transporting subunit alpha 4)
- PTTG1IP (PTTG1 interacting protein)
- MYO1B (myosin IB)
- MAP4K4 (mitogen-activated protein kinase kinase kinase kinase 4)
- STRN3 (striatin 3)
- HNRNPA2B1 (heterogeneous nuclear ribonucleoprotein A2/B1)
- PNRC1 (proline rich nuclear receptor coactivator 1)
- DNAJB1 (DnaJ heat shock protein family (Hsp40) member B1)
- RPL4 (ribosomal protein L4)
- H1-0 (H1.0 linker histone)
- USP3 (ubiquitin specific peptidase 3)
- GLG1 (golgi glycoprotein 1)
- NCOA7 (nuclear receptor coactivator 7)
- MAP4 (microtubule associated protein 4)

Gene set: Azithromycin (hydrate)_HepG2/C3A
Azithromycin (hydrate) perturbation in HepG2/C3A cell line (Tahoe Therapeutics)
